Organism: Homo sapiens
Source: Harmonizome dataset LINCS L1000 CMAP Chemical Perturbation Consensus Signatures
Set type: small molecule perturbation
Association: gene-small molecule associations by differential expression of gene following small molecule perturbation
Measurement: gene expression by L1000 assay

Increased expression (231):
PIGG, MS4A2, PPWD1, FN3KRP, MYLIP, DNMBP, NUP205, DCTD, ITGB1, ZNF638, ECI2, TPBG, HARS2, TNPO3, GLYR1, ACSM3, SEPTIN2, NFX1, MTO1, UTP25, DPAGT1, DDX27, TAPBPL, H2BC9, ARHGAP25,
TBC1D19, TCF12, AP3B1, ERAP2, FEZ2, ERLIN1, ADD3, DIDO1, ZNF767P, DDX23, SRPK1, NECAP2, EMP3, RBM28, NEK9, KERA, MYEF2, HOXA2, STX2, NMBR, CCND3, BTG2-DT, PPP1R11, FCGRT, SLTM,
CHCHD3, DDX46, MAN2A1, BTN3A3, PDE4C, PDS5A, CNPY2, XCR1, LGR5, APTX, ZKSCAN3, DOCK1, SMARCAL1, ITPRID2, ICMT, LRP5L, PAPSS1, HNRNPA1, NUCLEOLIN, POLR1HASP, BEX3, ENTREP3, CDK2, FIRRM, GLCE,
GPR20, GLIPR1, INTS9, KRT1, RNF114, STAG1, KIR2DL4, TPK1, NOC3L, RTL8C, CYP2B6, REPIN1, ARMCX2, NOLC1, ZNF609, APP, COBL, ZNF280A, CNOT1, FAM20B, RET, ACO1, IFNA17, KRT37, GNG12,
TRAM2, GNAT3, COPZ1, NEMP1, CYTL1, CAPN2, TMEM131, DRD3, NIBAN1, CHMP3, KCNH2, PDE6B, SOX11, CNTLN, LINC00115, BMS1, PTPN12, CD34, MELK, IL11RA, EDRF1, PRDM4, MAP3K7, TNS2, HAUS5,
TMEM186, RING1, AQR, GSAP, ICE2, HDAC2, NFS1, LDLRAP1, SART3, WWC3, KIF2A, GDNF, PSMD1, ARL5A, DHX16, TMEM109, PUM1, CHAD, BTN3A2, IL11, HTN1, KRCC1, KIF5B, SPTLC2, SMARCA1,
RPAP3, ROCK2, H3C1, RBMS1, OR2F1, IGF2R, HLA-C, ACOX3, IFNA7, PUM3, COL9A3, CLIC1, ARHGEF40, PTPRC, RNF8, DNAJA3, TIMELESS, SP140L, LIMCH1, EZH2, PGAP3, LTA4H, GRB10, TFPI, NSMCE4A,
CISD1, RXRG, DYNC1LI2, MYOF, WDR19, TFPI2, QTRT2, LITAF, UCHL1, SLC16A4, NIN, TBXT, NFE2L3, HFE, TAS2R8, TUBB1, SCN11A, UFC1, TMEM144, LYPLA2, TCERG1, PDLIM4, KRTAP4-7, HNRNPA3P1, FOXF1,
UPF3B, KDELR3, VAMP3, NPY1R, ARSB, BCL2L13, ZNF154, BTN2A1, MSL3, BTN2A2, STX16, RTCA, MAPK14, SALL1, SYCE1L, ALDH1A2, MOCOS, SSH1, DYRK2, TP53I11, CKAP4, PHIP, UFSP2, ARL2, ARHGAP17,
PAAF1, CTNNA1, EXOC2, QDPR, VPS35, SLC39A2

Decreased expression (204):
ENTPD6, PYGB, GMNN, CSK, IZUMO4, LOXL1, BCL7A, LRRC40, COPE, PRMT2IP, PHF7, STAG3, ATP2B2, GTF3C5, SHC3, SASH3, ARID5A, MAPK1IP1L, MGAT1, DEAF1, DHPS, LAT2, RNF31, ZNF443, YJU2,
AOX1, SH3GLB2, SH2B2, LIMD2, FUT6, NTM, DCAF15, ECSIT, CNOT6, HPRT1, NFKBIB, SCN2A, LZTS3, DYRK1B, MISP, DMRT1, FZR1, PMS2P5, GSTM1, THBS1, MYBL2, ARL8B, SRPRB, SBF1, GPX4,
KRT23, NR6A1, TAGLN, TNP1, ZC2HC1A, GET3, ALS2CL, TM4SF5, AHCY, RHBDD3, FUT3, ADH1B, COX5A, PIN1, SWAP70, MYBPC3, TMEM106B, RAB2A, DEDD, ACTA2, TNFRSF9, CACNB4, TERT, PPP1CB, RNF115,
HACD2, ETFB, POLR1D, TAF5L, LMTK2, SIM2, MRPL4, CEBPA, C21orf91, WSB1, PINLYP, SMG5, THBS2, CR2, GOLT1B, CTSD, NAA50, CATSPERZ, SP4, PDCL, DENND3, AZIN1, FAT2, TOX4, RRAS2,
COL4A3, DOCK4, DSCC1, FURIN, YBX2, SPI1, RPL36, RAB8B, NDUFB7, MIR124-1HG, MYT1L, ACTL7B, B4GALT7, EPHA1, TANC2, SYN1, CACNA1D, CPNE3, TREM1, ACSL1, AP5S1, GAPVD1, FDXR, SOS2, NCS1,
EIF2S1, SIKE1, ADAP1, RB1CC1, CLIP2, TMX1, ZNF337, FPGS, ZNF669, CYRIA, MIA3, MYO9B, SPATA2L, SLC37A1, XAB2, LYPLA1, ETS2, NUDT15, AOC3, NRG2, GPNMB, BAHCC1, PIN1P1, HEATR6, ERI3,
TOP6BL, SMARCD2, H2AC25, GMDS, CHSY1, ZNF14, TKFC, ZNF136, LSP1, UBE2W, CORT, UBQLN3, COL10A1, MYOM1, SH3GL1, PPP1R13L, PLXNB1, GSTM2, DKKL1, PKN1, DAAM1, HERC5, PHLDA2, TDO2, KDM5C,
OXCT1, PLEKHO1, THOP1, LIMK2, CEP15, CIRBP, COLQ, RAPGEF1, MXD3, KCNK10, VPS51, SLC35C1, BIK, NSMF, HTR1E, PIK3R1, SLC4A7, SUSD4, RMDN1, ADAM19, PPP6R2, SPTBN2, PSMG1, CAPN5, KCND2,
GCH1, RBM38, NRXN2, PRND

Set: BRD-K73039647
